Mendelian examples diseases, PMC6279436 (Table6)
Homo sapiens, Enrichr library Table Mining of CRISPR Studies

Study: PMC6279436
Set type: hits from tables of published CRISPR screens

Genes (9):
- CFTR (CF transmembrane conductance regulator)
- DMD (dystrophin)
- FGFR3 (fibroblast growth factor receptor 3)
- FMR1 (fragile X messenger ribonucleoprotein 1)
- HBB (hemoglobin subunit beta)
- MECP2 (methyl-CpG binding protein 2)
- PHEX (phosphate regulating endopeptidase X-linked)
- SLC2A1 (solute carrier family 2 member 1)
- USP9Y (ubiquitin specific peptidase 9 Y-linked)
